# TPCA-1

Organism: Homo sapiens
Source: Enrichr library Proteomics Drug Atlas 2023
Set type: proteins whose abundance changes after treatment with a compound
Resource: https://www.nature.com/articles/s41587-022-01539-0

Up-regulated or higher (147):
- ABTB1 (ankyrin repeat and BTB domain containing 1)
- ADGRG1 (adhesion G protein-coupled receptor G1)
- ADPRHL1 (ADP-ribosylhydrolase like 1)
- ARHGEF2 (Rho/Rac guanine nucleotide exchange factor 2)
- ARMCX3 (armadillo repeat containing X-linked 3)
- ASNS (asparagine synthetase (glutamine-hydrolyzing))
- ATF3 (activating transcription factor 3)
- AZI2 (5-azacytidine induced 2)
- B4GALT3 (beta-1,4-galactosyltransferase 3)
- BBS2 (Bardet-Biedl syndrome 2)
- BET1 (Bet1 golgi vesicular membrane trafficking protein)
- BHLHA15 (basic helix-loop-helix family member a15)
- CBX4 (chromobox 4)
- CD55 (CD55 molecule (Cromer blood group))
- CDKN1A (cyclin dependent kinase inhibitor 1A)
- CDKN1B (cyclin dependent kinase inhibitor 1B)
- CLGN (calmegin)
- COL14A1 (collagen type XIV alpha 1 chain)
- COL1A1 (collagen type I alpha 1 chain)
- COL7A1 (collagen type VII alpha 1 chain)
- COQ8A (coenzyme Q8A)
- CTSL (cathepsin L)
- DAP (death associated protein)
- DHRS2 (dehydrogenase/reductase 2)
- DNASE2 (deoxyribonuclease 2, lysosomal)
- DUSP4 (dual specificity phosphatase 4)
- EIF2AK3 (eukaryotic translation initiation factor 2 alpha kinase 3)
- EIF4EBP1 (eukaryotic translation initiation factor 4E binding protein 1)
- EMP3 (epithelial membrane protein 3 (MAM blood group))
- ERLEC1 (endoplasmic reticulum lectin 1)
- ERN1 (endoplasmic reticulum to nucleus signaling 1)
- ETV5 (ETS variant transcription factor 5)
- F13A1 (coagulation factor XIII A chain)
- F5 (coagulation factor V)
- FAM107B (family with sequence similarity 107 member B)
- FAS (Fas cell surface death receptor)
- FDXR (ferredoxin reductase)
- FN1 (fibronectin 1)
- FOSB (FosB proto-oncogene, AP-1 transcription factor subunit)
- FOXC1 (forkhead box C1)
- FUT1 (fucosyltransferase 1 (H blood group))
- GDF15 (growth differentiation factor 15)
- GPD1 (glycerol-3-phosphate dehydrogenase 1)
- GPT2 (glutamic--pyruvic transaminase 2)
- GSTO2 (glutathione S-transferase omega 2)
- HBA1 (hemoglobin subunit alpha 1)
- HID1 (HID1 domain containing)
- HOXB9 (homeobox B9)
- HSPA13 (heat shock protein family A (Hsp70) member 13)
- HSPA5 (heat shock protein family A (Hsp70) member 5)
- HYOU1 (hypoxia up-regulated 1)
- IBTK (inhibitor of Bruton tyrosine kinase)
- IFRD1 (interferon related developmental regulator 1)
- IRF6 (interferon regulatory factor 6)
- IRS2 (insulin receptor substrate 2)
- ITPRIPL2 (ITPRIP like 2)
- KDSR (3-ketodihydrosphingosine reductase)
- KIAA1191 (KIAA1191)
- LENG9 (leukocyte receptor cluster member 9)
- LRATD2 (LRAT domain containing 2)
- LRP10 (LDL receptor related protein 10)
- LRRK2 (leucine rich repeat kinase 2)
- LYSMD3 (LysM domain containing 3)
- LZTFL1 (leucine zipper transcription factor like 1)
- MAP1B (microtubule associated protein 1B)
- MDM2 (MDM2 proto-oncogene)
- MKNK2 (MAPK interacting serine/threonine kinase 2)
- MSRB2 (methionine sulfoxide reductase B2)
- MT1F (metallothionein 1F)
- MYDGF (myeloid derived growth factor)
- NFE2L2 (NFE2 like bZIP transcription factor 2)
- NIBAN1 (niban apoptosis regulator 1)
- NUCB2 (nucleobindin 2)
- NUCKS1 (nuclear casein kinase and cyclin dependent kinase substrate 1)
- PBXIP1 (PBX homeobox interacting protein 1)
- PCDH1 (protocadherin 1)
- PCK2 (phosphoenolpyruvate carboxykinase 2, mitochondrial)
- PCMTD1 (protein-L-isoaspartate (D-aspartate) O-methyltransferase domain containing 1)
- PDCD4 (programmed cell death 4)
- PGM3 (phosphoglucomutase 3)
- PHGDH (phosphoglycerate dehydrogenase)
- PHLDA1 (pleckstrin homology like domain family A member 1)
- PHLDB3 (pleckstrin homology like domain family B member 3)
- PIP4P2 (phosphatidylinositol-4,5-bisphosphate 4-phosphatase 2)
- PLAU (plasminogen activator, urokinase)
- PLEKHA3 (pleckstrin homology domain containing A3)
- PLEKHG1 (pleckstrin homology and RhoGEF domain containing G1)
- PLIN2 (perilipin 2)
- PNPLA8 (patatin like domain 8, phospholipase A2)
- POLR2M (RNA polymerase II subunit M)
- PRNP (prion protein (Kanno blood group))
- PSAP (prosaposin)
- PSEN2 (presenilin 2)
- PSPH (phosphoserine phosphatase)
- PYGM (glycogen phosphorylase, muscle associated)
- QSOX1 (quiescin sulfhydryl oxidase 1)
- RABAC1 (Rab acceptor 1)
- RASSF3 (Ras association domain family member 3)
- RBCK1 (RANBP2-type and C3HC4-type zinc finger containing 1)
- RCN1 (reticulocalbin 1)
- REPS2 (RALBP1 associated Eps domain containing 2)
- RIOK3 (RIO kinase 3)
- SEC11C (SEC11 homolog C, signal peptidase complex subunit)
- SEC24D (SEC24 homolog D, COPII component)
- SEC61B (SEC61 translocon subunit beta)
- SELENOK (selenoprotein K)
- SEMA3B (semaphorin 3B)
- SERPINE1 (serpin family E member 1)
- SESN2 (sestrin 2)
- SLC16A6 (solute carrier family 16 member 6)
- SLC1A4 (solute carrier family 1 member 4)
- SLC33A1 (solute carrier family 33 member 1)
- SLC38A1 (solute carrier family 38 member 1)
- SLC38A10 (solute carrier family 38 member 10)
- SLC6A9 (solute carrier family 6 member 9)
- SLC7A1 (solute carrier family 7 member 1)
- SLC7A11 (solute carrier family 7 member 11)
- SLFN5 (schlafen family member 5)
- SMPDL3B (sphingomyelin phosphodiesterase acid like 3B)
- SSR1 (signal sequence receptor subunit 1)
- SSR4 (signal sequence receptor subunit 4)
- SULF2 (sulfatase 2)
- SYTL1 (synaptotagmin like 1)
- SYVN1 (synoviolin 1)
- TDG (thymine DNA glycosylase)
- TESK1 (testis associated actin remodelling kinase 1)
- TGFB1I1 (transforming growth factor beta 1 induced transcript 1)
- THSD4 (thrombospondin type 1 domain containing 4)
- TIMP3 (TIMP metallopeptidase inhibitor 3)
- TMEM208 (transmembrane protein 208)
- TMEM39A (transmembrane protein 39A)
- TMSB10 (thymosin beta 10)
- TNFRSF10B (TNF receptor superfamily member 10b)
- TNFRSF10D (TNF receptor superfamily member 10d)
- TNFRSF6B (TNF receptor superfamily member 6b)
- TP53 (tumor protein p53)
- TP53I3 (tumor protein p53 inducible protein 3)
- TRIM2 (tripartite motif containing 2)
- TSPAN3 (tetraspanin 3)
- UNKL (unk like zinc finger)
- UPP1 (uridine phosphorylase 1)
- UQCRB (ubiquinol-cytochrome c reductase binding protein)
- VTN (vitronectin)
- WIPI1 (WD repeat domain, phosphoinositide interacting 1)
- YPEL5 (yippee like 5)
- ZNF385B (zinc finger protein 385B)
- ZNF397 (zinc finger protein 397)

Down-regulated or lower (147):
ADGRF1, ADM, ANLN, APOBEC3D, ARHGAP11A, ARHGAP19, ARHGEF39, ARL6IP1, ASPM, AURKA, AURKB, BIRC5, BUB1, BUB1B, CBX2, CCNA2, CCNB1, CCNB2, CDC123, CDC20, CDC25B, CDC6, CDC7, CDCA2, CDCA3,
CDCA8, CDKN3, CENPE, CENPF, CENPM, CEP55, CEP72, CHAC2, CHEK1, CHRNA5, CKAP2, CKS2, CLSPN, CPA4, CTNNAL1, DCAF15, DDN, DEPDC1B, DEPDC7, DLGAP5, DTL, E2F8, ECT2, EGFL7, EID2,
EIF1AX, EMILIN2, ERVMER34-1, ESCO2, ESPL1, EXO1, F3, FAM111B, FBXO5, FDFT1, G2E3, GABARAPL2, GLUL, GMNN, GTSE1, HELLS, HIF1A, HMGCS1, HMMR, IER2, INCENP, KCTD5, KIF18A, KIF18B, KIF20A,
KIF20B, KIF22, KIF2C, KLHL21, KNL1, KNSTRN, KPNA2, LTBP1, MAGEA12, MAP3K6, MCM10, MCPH1, MELK, MIS18BP1, MLF1, NDC80, NEK6, NES, NET1, NFE2L3, NUSAP1, ORC6, PCLAF, PIMREG, PLK1,
PLOD2, PRC1, PRELID1, PRELID3B, PRR11, PSRC1, PTTG1, RACGAP1, RAD51, RAD51AP1, RAD54B, RELT, RNF141, RRM2, SACK1D, SAPCD2, SCARA3, SCLT1, SGO1, SGO2, SHCBP1, SKP2, SLC10A4, SLC25A39, SMTN,
SPAG5, STARD4, SUV39H1, SYTL3, TACC3, TK1, TOP2A, TPGS2, TPX2, TTK, TYMS, TYRO3, UBE2C, UBE2S, UBE2T, USP37, WRAP73, WSB2, ZCCHC2, ZMYND19, ZNF483, ZRANB1
